# LJP005 MDAMB231 3H-NVP-BEZ235-0.37

Organism: Homo sapiens
Source: Enrichr library LINCS L1000 Chem Pert
Set type: genes differentially expressed after treatment with a drug or compound
Resource: https://clue.io/

Up-regulated or higher (50):
ACKR1, ARL4C, ATF3, AXL, BHLHE40, BNIP3L, CCNG2, CD8A, CDKN1A, CHAC1, CLEC11A, DARS1, EIF5, ETS1, G0S2, GADD45A, GADD45B, GNG12, GPX1, H1-0, HBP1, IER3, KLF6, KLHL21, LGALS3,
LOC100505650, MGLL, MT1E, MT1F, MT1G, MT1H, MT1HL1, MT1M, MT1X, MYC, NFIB, NPC1, PDGFA, PFKFB3, PLAU, PMAIP1, PNRC1, SCGB1D2, SFN, SKAP2, SRPX, STX1A, TM4SF1, TXNL4B, UPP1

Down-regulated or lower (46):
- GSTM3 (glutathione S-transferase mu 3)
- COL1A1 (collagen type I alpha 1 chain)
- NISCH (nischarin)
- PROM1 (prominin 1)
- ENC1 (ectodermal-neural cortex 1)
- PRRC2C (proline rich coiled-coil 2C)
- GUCY1A1 (guanylate cyclase 1 soluble subunit alpha 1)
- KRT13 (keratin 13)
- FOLH1 (folate hydrolase 1)
- MYO1B (myosin IB)
- CCNE2 (cyclin E2)
- PLOD2 (procollagen-lysine,2-oxoglutarate 5-dioxygenase 2)
- TCAF1 (TRPM8 channel associated factor 1)
- PEX11A (peroxisomal biogenesis factor 11 alpha)
- SLC6A14 (solute carrier family 6 member 14)
- ALCAM (activated leukocyte cell adhesion molecule)
- CDC25A (cell division cycle 25A)
- CREB1 (cAMP responsive element binding protein 1)
- PSD3 (pleckstrin and Sec7 domain containing 3)
- ACTN1 (actinin alpha 1)
- SYT1 (synaptotagmin 1)
- NR2F2 (nuclear receptor subfamily 2 group F member 2)
- ALDH3A2 (aldehyde dehydrogenase 3 family member A2)
- BAMBI (BMP and activin membrane bound inhibitor)
- CADM1 (cell adhesion molecule 1)
- RRS1 (regulator of ribosome synthesis 1)
- DICER1 (dicer 1, ribonuclease III)
- LTF (lactotransferrin)
- EDNRA (endothelin receptor type A)
- NRCAM (neuronal cell adhesion molecule)
- RARRES1 (retinoic acid receptor responder 1)
- PUDP (pseudouridine 5'-phosphatase)
- EPHA3 (EPH receptor A3)
- HOXA10 (homeobox A10)
- PCP4 (Purkinje cell protein 4)
- EED (embryonic ectoderm development)
- ZBED5 (zinc finger BED-type containing 5)
- DDX17 (DEAD-box helicase 17)
- PRKCB (protein kinase C beta)
- MUC5B (mucin 5B, oligomeric mucus/gel-forming)
- MFAP5 (microfibril associated protein 5)
- CYP1B1 (cytochrome P450 family 1 subfamily B member 1)
- HMGCR (3-hydroxy-3-methylglutaryl-CoA reductase)
- LAPTM4B (lysosomal protein transmembrane 4 beta)
- TCIM (transcriptional and immune response regulator)
- COL3A1 (collagen type III alpha 1 chain)
